Organism: Homo sapiens
Source: Harmonizome dataset LINCS L1000 CMAP CRISPR Knockout Consensus Signatures
Set type: gene perturbation
Association: gene-gene associations by differential expression of gene A following perturbation of gene B
Measurement: gene expression by L1000 assay

Increased expression (250):
CXCL8, CDKN1A, CHIC2, ATF3, ALDH1A1, ANXA3, ABLIM1, TNFSF10, TPD52L1, EGR1, MMP7, DNAJB9, SERPINB5, S100A2, PPP1R15A, DNAJC6, PROM1, EIF2AK3, KRT23, AKR1C3, KRT7, PERP, SOD2, ZNF410, SIK1,
PTGS2, BMP7, GDF15, PMAIP1, NIBAN1, ISG20, BTG1, DDIT3, CXCL2, SAT1, TSPAN13, AKR1B10, LMO2, SFN, SNHG32, IFI27, TSC22D2, KRT81, AKR1C1, CIAO3, CD55, GADD45B, TUFT1, CLU, TRIB3,
YPEL5, ASNS, SERPINB2, CXCL1, STC2, NUP58, KDM3A, ABHD4, PHACTR2, TAP1, KRT14, GRAMD2B, TNFAIP3, VAMP8, DAAM1, ANXA1, S100P, HECA, TSC22D3, HLA-E, PMEPA1, CXADR, RELB, KRT8, EXT1,
MAP3K7CL, GEM, HERPUD1, KRT6B, HMOX1, DSP, STK17A, C3, XBP1, CEBPB, RNF103, AGT, LAMC2, NFKBIA, AQP1, TACSTD2, BRD2, LBH, BIRC3, MAP7, ZHX2, SLC2A1, OSER1, RETREG1, PBXIP1,
FOSB, KRT6A, NUPR1, SOX4, IL18, RND3, HSPA1A, TMCC1, MAP1LC3B, NNMT, TAX1BP1, GADD45A, SEC62, MAFF, CRISP3, LIMS1, TNFRSF12A, F2RL1, RRAGC, EPHA2, GPR87, HES1, SLC3A2, AKR1C2, CSTA,
PICALM, HLA-C, DDIT4, LIMCH1, TSPAN8, SQSTM1, DNAJC12, SERPINB7, TXNL4B, TNXB, IRF7, CFB, CNTN1, SPOCK1, EIF1, DNAJB2, LCN2, EFNA1, CREB5, FGB, EDN3, FOXO1, IL6ST, IL32, IGFBP5,
ADAMTS5, TUBB2A, MT1X, MCM2, SLC7A5, KRT17, IRS2, BIRC2, CAMK2N1, RYBP, ELF1, HBEGF, IFRD1, STXBP2, GULP1, MYO6, HBB, CLTB, DUSP4, FGG, ATG14, HMGCS1, LIPG, NEU1, MTUS1,
DUSP6, SERINC1, LRRFIP1, FTH1, ABI1, XIC, MEOX2, RAB5IF, SC5D, DNAJA3, AMACR, CDH2, TIPARP, CSNK1E, CHN2, INHBA, KRT15, TCIM, COL15A1, MT1HL1, HLA-F, SERP1, IFNGR1, HLA-B, PDZK1IP1,
ELOVL5, SLC30A1, PLA2G4C, CCL20, CDK7, AREG, TMEM59, NDRG1, OSBPL10, JUNB, HSPA5, DKK1, NSDHL, GALNT7, TAC1, KMT5B, RNF167, SAV1, SDC4, GAPDH, ZNF281, PTGES, CRAT, PRDX1, GATA3,
BEX4, ARMCX3, CDKN1C, CDC34, PLOD2, BASP1, GRIA2, MLLT11, JUP, MYC, OSBPL2, LEPROT, DCLK1, IST1, PLSCR1, PIK3IP1, GAD1, AMIGO2, KLF4, ZC3H12A, PLK2, TERF2IP, ZFP36, ALCAM, POLDIP2

Decreased expression (249):
RPA3, POLE2, MAMLD1, LMNB1, MDFIC, PSIP1, MMP1, ACAA2, NR2F1, TMEM158, PSRC1, CCNF, PCOLCE, ANXA6, TRIP13, GPRC5B, CCNB2, KIF20A, CIT, UNC13B, POSTN, COL6A3, SERPINF1, CDC20, NVL,
PAPSS2, COLEC12, PLBD1, CCNA2, ASPM, C2CD5, CTSZ, CDC7, PDE4A, NUP85, CENPE, DPYD, PRKDC, LRRC15, DMXL2, PLK1, PLGRKT, FAR2, MYBL1, TOP2A, CENPF, BNC2, FOCAD, KIF15, SLC16A5,
ANPEP, LYPLA1, PDLIM1, SHB, DLGAP5, CRABP2, ENPP1, GAS1, CDCA3, KIF4A, CRABP1, PTGER2, LPCAT1, BUB1, CEP55, CDC42EP4, HAS2, DNAAF5, KIF18B, CDCA4, ANXA4, NANOG, NLRP2, FOXM1, BIRC5,
TMEM164, TRPV2, TLR4, TCTA, NCAPD2, COL5A2, NELL2, AOC1, TFDP1, PYCARD, BMP5, RPL39L, PIMREG, WDR7, RCAN2, MCM5, SPAG5, NES, WDR6, HMMR, BUB1B, MCM4, IFRD2, LIN28A, UGT2B17,
TIMM22, MAOB, GTSE1, DPP4, ZWINT, ESPL1, NETO2, SLC7A8, PBK, TNNT1, MME, PRIM1, RANBP1, WFDC1, ZMIZ1, ERAP2, CD177, FXYD6, NCAPD3, HPGD, RAD54B, PCK1, TRIB2, PFN2, TIMELESS,
AURKB, TROAP, DEPDC1, NEIL3, RGS4, PRKCA, OIP5, RFC3, PTTG1, DCUN1D4, ADIRF, TAF9B, SELENBP1, SRPX, KNTC1, HMGB3, NCAPH, OLFM1, GINS1, REC8, RBBP8, RNASE1, ZWILCH, DPYSL2, ADISSP,
ST6GALNAC2, XYLT1, MAD2L1, PRIM2, TMEM14A, MCM6, HOXD1, COL6A1, RNASEH2A, AK1, KLHL9, COL3A1, CDC25B, PARVB, MAGEA3, SPRY2, PNMA2, VPS28, MTHFD1, SIGMAR1, BLM, TNFSF13B, TADA2A, SKP2, KIF20B,
SNAPC3, NCAPG2, PRPF4, KDM5D, SYNE3, FANCG, CDK1, DNASE1L3, CHST2, OPHN1, CFD, GLO1, PLCXD1, RRS1, LCP1, SDC1, HOXB6, EIF1AY, ATP10B, FAM86B1, ATP2B4, POLR2L, KCNMA1, FMO2, LRP8,
POLR3G, NUDT11, PER3, PAXIP1, FANCI, ACP5, NREP, ANKS1B, ANP32E, SMC4, DUSP2, STMN1, TCTN2, COL1A2, PMM2, METRN, NEK2, PDZRN3, STEAP1, CBX1, NEMP1, IPO5, LSM4, CD83, PCSK1N,
MTRR, UBE3C, NXN, GALNS, R3HDM1, KLK11, TWIST1, ZNF552, TREM1, DERA, DOCK10, MDC1, MRPL19, PRC1, TTN, TPGS2, CEACAM1, DSC2, DUSP22, PAK3, MCM10, MLPH, CDC42EP3, EML4

Set: TTK
TTK protein kinase. This gene encodes a dual specificity protein kinase with the ability to phosphorylate tyrosine, serine and threonine. Associated with cell proliferation, this protein is essential for chromosome alignment at the centromere during mitosis and is required for centrosome duplication. It has been found to be a critical mitotic checkpoint protein for accurate segregation of chromosomes during mitosis. Tumorigenesis may occur when this protein fails to degrade and produces excess centrosomes resulting in aberrant mitotic spindles. Alternative splicing results in multiple transcript variants. [provided by RefSeq, Nov 2009] (NCBI Entrez Gene Database, 7272)
Link: https://ncbi.nlm.nih.gov/gene/7272
